MYCN OE MOUSE GSE6077 CREEDSID GENE 40
Mus musculus, Enrichr library TF Perturbations Followed by Expression

Study: GSE6077
Set type: genes differentially expressed after knockdown, knockout, mutation or overexpression of the named gene
Resource: http://www.ncbi.nlm.nih.gov/geo/

Up-regulated or higher (217):
Acat1 Ahcy Alyref Anp32b Apex1 Ass1 Atp5f1a Atp5f1b Atp5mc1 Atp5mc3 Atp5pb Banf1 Bex1 C1qbp Ccnd2 Cct2 Cct5 Cct6a Cdh1 Cdk1 Cdk4 Cdkn1c Chchd1 Chchd2l2 Cks1b
Cks2 Cldn6 Cnbp Cox6b1 Cox7a2 Ctps1 Cyc1 Dek Eef1b2 Eef1g Eif3d Eif3f Eif3g Eif3i Eif4b Eif5a Emg1 Epcam Erh Fau Fbl Fbn2 Fdx1 Foxa1 Fstl1
Gapdh Gas5 Got2 Gsta4 H19 H2ax H2az1 H3f3a Hdgf Hint1 Hmgb1 Hmgb2 Hmgn1 Hnrnpf Hsp90aa1 Hsp90ab1 Hspa8 Hspd1 Hspe1 Idh2 Igf2 Impdh2 Ipo5 Isyna1 Lad1
Ldha Lsm4 Mapk13 Mcm7 Mdh2 Mif Mrpl12 Mrpl23 Mtm1 Mybbp1a Naca Nap1l1 Ndufb8 Ndufv2 Nhp2 Nme1 Nme2 Nop10 Nop56 Nop58 Npm1 Nsun2 Nt5dc2 Nucleolin Nudt21
Nutf2 Odc1 Pabpc1 Pabpc4 Paics Park7 Pcna Pebp1 Pgam1 Pgk1 Phgdh Phpt1 Pkm Plac1 Polr2l Ppia Prmt1 Psma4 Ptges3 Ptgr1 Ptma Rack1 Ran Ranbp1 Rasl11b
Rbbp7 Rbm3 Rcc2 Rpl10 Rpl10a Rpl11 Rpl12 Rpl13 Rpl13a Rpl14 Rpl18 Rpl19 Rpl21 Rpl22 Rpl22l1 Rpl23a Rpl24 Rpl26 Rpl27 Rpl27a Rpl28 Rpl3 Rpl34 Rpl35 Rpl35a
Rpl36 Rpl36al Rpl36a Rpl37a Rpl38 Rpl4 Rpl41 Rpl6 Rpl7 Rpl7a Rpl8 Rplp0 Rplp1 Rplp2 Rps10 Rps11 Rps12 Rps13 Rps15 Rps15a Rps17 Rps18 Rps2 Rps20 Rps21 Rps23
Rps24 Rps25 Rps26 Rps27a Rps27l Rps3 Rps5 Rps7 Rps8 Rps9 Rpsa Ruvbl2 Serbp1 Set Slc16a1 Slc25a3 Smyd2 Snhg1 Snhg6 Snrpb Snrpd2 Snrpe Snrpg Snu13 Srm
Ssrp1 Stmn1 Sumo2 Tcp1 Tecr Tkt Tomm20 Tpi1 Trim28 Tspan3 Tst Tuba1b Uqcr11 Uqcrc2 Uqcrfs1 Ybx3

Down-regulated or lower (312):
Abca3, Abhd17c, Abhd4, Ablim1, Ace, Acta2, Actb, Actc1, Actg1, Actn4, Actr2, Acvrl1, Adamts1, Adgre5, ADH1A, Ager, Ahsp, Akap12, Alas2, Ankrd13a, Anxa2, Anxa3, Anxa5, Aplnr, Apoe,
App, Aqp1, Aqp5, Arhgdia, Arpc2, Arpc3, Arpc5, Atp11a, Atp6v0c, B2m, B4galt1, Bcam, Bex2, Bgn, Bsg, C3, Cald1, Calr, Calu, Capns1, Cav1, Cav2, Cavin2, Ccn2, Cd34,
Cd74, Cd81, Cd93, Cd99, Cdh11, Cdh5, Cebpa, Cldn18, Cldn5, Clic3, Clic4, Clptm1, Cnn2, Cnn3, Col13a1, Col1a1, Col1a2, Col3a1, Col4a1, Col4a2, Col5a2, Col6a1, Col6a2, Col6a3, Crip2,
Csrp1, Cst3, Scp2, Ctsc, Ctsd, Ctsh, Ctsl, Cyb5r3, Dag1, Dlk1, Dpt, Dram1, Dusp6, Dynll1, Eef1a1, Lbp, Eif4h, Eln, Elovl5, Emcn, Emp2, Enpp2, Esam, Ets1, Ets2,
F2r, Fabp5, Fbln5, Fbn1, Fermt2, Fhl1, Fkbp9, Fmo2, Fn1, Fth1, Fxyd5, Gabarap, Gas6, Gimap4, Gnai2, Gnas, Gnb2, Gng11, Gng5, Gpx1, Gpx3, Gpx4, Grn, Gsn, Gucy1a1,
Gucy1b1, Gyg1, H1f0, Hopx, Hp, Hsd11b1, Hspa5, Hspb1, Icam2, Ier3, Ifitm1, Ifitm2, Ifitm3, Igf2r, Igfbp4, Igfbp6, Igfbp7, Il5, Inmt, Inpp5a, Isca1, Iscu, Isg20, Itm2a, Itm2b,
Itm2c, Itpkb, Kdr, Lama4, Lamp1, Laptm4a, Lcn2, Lgals1, Limch1, Lims1, Lox, Lpcat1, Lrp10, Lyve1, Macf1, Malat1, Map1lc3a, Mapk3, Matn4, Mcam, Meg3, Mest, Mfap2, Mfap4, Mfge8,
Mgp, Mid1ip1, Mmp2, Mprip, Msln, Msn, Psap, Muc1, Mxra8, Myadm, Myh14, Myl6, Myl7, Myl9, Mylk, Myo1c, Napsa, Nfkbia, Nnat, Npc2, NR1I4, Nrep, Nrp1, Oat, Oaz2,
Pakap, Palld, Pdpn, Pecam1, Phlda1, Picalm, Plin2, Plk2, Plpp3, Pltp, Plxnd1, Podxl, Pon1, Postn, Ppib, Ppid, Ppp1r14c, Ppp1r3c, Prdx6, Prkar1a, Prnp, Prx, Ptms, Pmp22, Tns1,
Rabac1, Rac1, Ramp2, Rbp1, Rcsd1, Rgcc, Rgs2, Rhoa, Rhob, Rnase4, Rpl39, Rras, Rsu1, Rtn4, S100a11, S100a16, S100a6, Saraf, Scgb1a1, Scgb3a1, Scgb3a2, Scnn1a, Selenbp1, Selenop, Septin4,
Serinc3, Serpine2, Serping1, Serpinh1, Sftpa1, Sftpb, Sftpc, Sftpd, Sh3bgrl3, Shisa5, Slc34a2, Slc39a8, Snrk, Snx17, Snx3, Socs2, Sox17, Sox18, Sparc, Sparcl1, Spry1, Sptan1, Sptbn1, Sqstm1, Srebf1,
Srgn, Tbx2, Tcf21, Tent5c, Tgfb1i1, Tgm2, Thbd, Tie1, Timp3, Tinagl1, Tjp1, Tmbim1, Tmbim6, Tmem176a, Tmem176b, Tmem37, Tmem50b, Tmsb10, Tmsb4x, Tpm4, Tpt1, Tsc22d1, Tspan13, Tspan9, Tuba1a,
Txndc5, Txnip, Ubc, Uba52, Upk3b, Vamp8, Vasp, Vim, Wnt2, Xbp1, Xist, Ypel3
